Organism: Homo sapiens
Source: Enrichr library HDSigDB Human 2021
Set type: gene signatures collected for Huntington's disease research
Resource: https://www.hdinhd.org/

Genes (17):
CCDC141, ENAH, FGFR1, FGFR1OP2, IMP3, KIAA0319L, LRP6, NTN1, NVL, PCDHGB6, SASS6, SMIM10L1, SNX33, TCP11, TMEM127, UBE2H, UHMK1

Gene list: Genes Up-Regulated In Corpus Callosum Of BN Vs WT Mice PMID31015293
Study: PMID:31015293
